CRCGN017_MCF10A.TP53.M_24H:C08
Homo sapiens, Harmonizome dataset Carcinogenome Chemical Perturbation Carcinogenicity Signatures

sr1664 3.33 um perturbation at 24 h in MCF10A.TP53.M (Carcinogenome)

Set type: small molecule perturbation
Association: gene-small molecule perturbation associations by differential expression of gene following small molecule perturbation
Measurement: gene expression by L1000 assay

Increased expression (13):
STAP2, SSBP2, ABCC5, GPER1, CHEK1, CNRIP1, MINDY1, DNAJB2, MYLK, B4GAT1, LRP10, NUCB2, SERPINE1

Decreased expression (27):
CIAPIN1, COG2, ACOT9, TUBA4A, RGS2, ATF5, TXNL4B, HSPA1A, GRWD1, HMG20B, NOC4L, KDM3A, CDC25B, CANT1, SLC61A1, DNAJC15, STIMATE, LOC124905743, MYOM2, SRGN, YIPF1, HSPBAP1, SERF1A, RPAP2, RUNX3,
CA8, THAP12
